Organism: Rattus norvegicus
Source: Enrichr library DrugMatrix
Set type: genes differentially expressed in rat or human cells and tissues after a compound
Resource: https://ntp.niehs.nih.gov/drugmatrix/

Up-regulated or higher (251):
Chordc1, Cyb5b, Epcam, Rpl35a, Clta, Tmem97, Rrp7a, Clp1, Nme2, Sc5d, Cyp3a18, Snx5, Plin3, Dclre1a, Get4, Pfdn2, G6pd, Emc6, Smpd1, Amfr, Mthfd2, Dynll2, Nqo1, Fth1, Cxcl1,
Sert1, Avpr1a, Tprg1l, Cebpd, Hip1r, Tecpr1, Ankrd13c, Mrto4, Atp5f1a, Rnf10, Slc3a2, Taldo1, Pnpla2, Manf, Tnfrsf12a, Abcb11, Fndc3b, Adora3, Tat, Ttc1, Mrfap1, Uba2, Zdhhc16, Pdia4, Banf1,
Ciao2b, Arf4, Rpl12, Glmp, Manba, Hmga2, Slc25a10, C1qbp, Atp5pb, Osbp, Gpx2, Ctsl, Ubl3, Sars1, Hspb8, Rbis, Lypla2, Apoa5, Ndufb8, Cd63, Glod5, Cyp51, Rpl6, Acsl4, Ran,
Mbd3, Cltc, Btg3, Atp6v1c1, Hmox1, Btg2, C17h7orf25, Trir, Idi1, Tpt1, Adprs, Sub1, Cstb, Psmc4, Cdr2, Creld2, Mvd, Pttg1ip, Hspe1, Pecr, Uqcrc2, A2m, Popdc2, Ube2j2, Ldha,
Mvk, Pmm2, Rps11, Pgap6, Kdelr2, Ptpn11, Hspbp1, Bax, Egln1, Ugt2b15, Eif4ebp1, Rpl23, Atp6v0b, Rpl29, Kcna2, Adsl, Rpl21, Nifk, Dennd5a, Acly, Trnt1, Ugp2, Ssr2, Gbe1, Mrpl53,
Jtb, Npc2, Atp6v1a, C3, Phlda3, Alb, Eif5, Klc1, Psme3, Shmt2, Fkbp1a, F10, Reln, Uap1l1, Adh1c, Dnttip2, Polr2g, Abhd2, Isyna1, Gspt1, Mrps30, Ubl4a, Gclm, Memo1, Fdft1,
Dnase2b, Hspa5, Mat1a, Papola, Cx3cl1, Odc1, Secisbp2l, Dsp, Psat1, Ipo4, Micos10, Gtpbp2, Rbbp6, Ccng1, Psmd2, C4bpa, Txn1, Vps29, Fetub, Vdac2, Stbd1, Bckdhb, Immt, Wbp1l, Nsdhl,
LOC120102456, Sdf2l1, Dot1l, Cycs, Rps3a, C18h18orf32, Cnn3, Pdia3, Slc38a4, Apoa2, Ndufa5, Yars1, LOC302085, Ddx50, Slc40a1, Arl8b, Atp6v1f, Spcs3, Pck1, Rpl32, Etf1, Bri3, Rad23b, Lrrc42, Gfer,
Nme1, Herpud1, Gadd45a, Nlgn2, Tmem254, Cyb5a, Itih3, Agt, Pmvk, Ndufb5, Ifrd1, RGD1565157, Bsg, Calm2, Txndc12, Cdkn1a, Gsta2, Rheb, Rbm10, Rps8, Rps20, Wbp2, Fads3, Smad5, Mrps31,
Cfap20, Osgin1, Arfrp1, Nherf1, Fam91a1, Ppa1, Lamtor1, Rps10, Pitpnb, Rnasek, Cyp2c6, Nr0b2, Msmo1, Cyp3a23-3a1, Dlat, Enpep, Apcs, Rnps1, Nsun2, Hnrnpm, Smim14, Hmgcs1, Tacr1, Pofut2, Paox,
Dohh

Down-regulated or lower (349):
Tmem50a, C2, Bcap31, Dars1, Pon1, Mtmr11, Rpl10, Psmb3, Khk, Sumo3, Nfe2l2, Trak2, Cideb, Helz2, Rnf7, Sec11a, Pdlim5, Dhrs7, Psma5, Copz1, Col18a1, Hnrnpa1, Smim8, Psmb9, Sod2,
Ddx24, Psma2, Tle5, Psmc2, Acadl, Nrep, Spp2, Lyplal1, Fbxo6, Hspa8, Apoc1, Rhoa, Lgals3, Plpp2, Yipf1, Fundc1, Serpinb9, RGD1561181, Depp1, Dram2, Adtrp, Man2c1, UGT1A6, Cbr4, Chmp5,
Rps17, Stmn1, Cdh17, Psme2, Snrnp27, Havcr1, Cr1l, Sdcbp, Rpl39, Pnp, Sdhb, Dio3, RT1-Da, Pyroxd2, Trappc1, Tm4sf4, Ilk, Mesd, Fam120a, Anxa5, Copb2, Itm2c, Sorbs2, Enpp1, Anp32a,
Slc12a7, Qprt, Cxcl16, Lsr, Serping1, Rbp1, Hp, Tes, Btbd2, Rmi1, Maob, Rras, Fbxo7, Elp2, Tpm4, Esd, Arap1, Mat2b, Serpina3n, Rnase4, Prr13, Nme3, Psmb10, Hsd17b6, Hadh,
Cldn3, Nit2, Mrps23, Slc2a2, Znrf1, Lsm10, Tm9sf1, Serpina3m, Slc31a2, Lamp1, S100a16, Usp3, Stmp1, Thnsl2, Churc1, Zwint, Asgr1, Zfp219, Ccn2, Nap1l1, Usp5, Cfi, Sult1a1, Nisch, Psmg1,
Tceal8, Nit1, Tmem14c, Snx3, Agrn, Hikeshi, Fuca1, Mrpl10, C1qc, Sptbn1, Puf60, Cp, Mrpl15, Cdh1, Zfp36l1, Cxcl9, Gpm6a, Carhsp1, Csde1, Echdc2, Dync1li2, Cd276, Alad, Vdac3, Gc,
Thtpa, Pdlim1, Fbxw5, Mrpl52, Cfl1, Swi5, Lamp2, Ephx1, Cd74, Ldhal1, Timm8a1, C13h1orf115, Pgk1, Cdc42, Nupr1, Sox4, Park7, Cxcl11, Aldh3a2, Acta1, Timcc, Gamt, Cavin3, Akr1a1, Flna,
Ywhah, Rbpms2, Rps19, Rexo2, Osbpl9, Pdcd6ip, Stap2, Dhrs1, Plcg1, Rhoc, Ccl6, Hmgn3, Tubb5, Eif4g2, Eif2s2, Ube2l6, Prdx4, Pacc1, C1h11orf58, Orm1, F5, Iftap, Klf6, Prodh2, Sae1,
Pgrmc1, Serpina3c, Rack1, Hint3, Cdipt, Tcp1, Decr1, Enpp3, Plaat3, Mrpl18, Vkorc1, Mrpl11, HSD3B, Srrm2, Cpb2, Ebpl, Tuba1b, Atp5mc2, Eef1b2, Gstm1, Gsta3, Cyp1a2, Psmb7, Tent2, Bach1, P4hb,
Tmem223, Tmed10, Npepl1, Ctsf, Ang, Tmem256, Nedd4, Ifngr1, Cops9, Glod4, Abcb6, Cidea, Selenow, Rarres2, Ca3, Tagln, Hcfc1r1, Selenop, Rab17, Irf7, Akr7a3, Tubb4b, Tmed2, Hprt1, Tyrobp,
Mif, Sod1, Skap2, Dcakd, Ethe1, Pabir1, Vtn, C1qb, Selenbp1, Nipsnap3a, Cyp2c22, Lias, Bmp1, Baat, Jun, Urah, Slc39a4, Apoa1, Lgals3bp, Cdc50a, Arl6ip5, Ptcd3, Septin2, Alg5, Ndufb7,
Cyp2a2, Tagln2, Mtarc2, Oas1k, Rnls, Gypc, Bzw1, Mcee, Tsc22d1, Arpin, Selenof, Lamtor4, Akr1c14, LOC100910973, Sparc, Snw1, Serpina10, Map3k12, Rnaset2, Exosc4, Plbd2, Psma4, Proc, Wfdc2, Kpna3,
LOC120101643, Wdr83os, Xpo7, Tmem205, Gstp1, Psme1, Pgap2, Haao, Wdr1, Ddx42, Babam2, Tslig2, Hmg20b, Rps15, Pgls, Csrp1, Mpp1, Sh3bgr, Pkp2, Bola1, Mogs, Acaa2, Glul, RGD1309362, C1qa,
Trappc6a, Hnrnpf, Vps25, Dstn, Ap3m1, Cnp, Myadm, Net1, Clcc1, Paics, Nudt18, Ptgr1, Mrps33, Slc22a18, Ppdpf, Tsen34, Adi1, C9, Cyp2e1, Dus1l, Tmem176a, Lamtor2, Nudt16l1

Gene set: Griseofulvin-75 uM in DMSO-Rat-Primary rat hepatocytes-1d
